Organism: Homo sapiens
Source: Enrichr library RNAseq Automatic GEO Signatures Human
Set type: genes differentially expressed between conditions of a GEO RNA-seq study

Up-regulated or higher (250):
RPS7P1, PABPC4, AF131215.1, PTGES3, LONP1, TPX2, RP11-959F10.5, ALDH18A1, RP11-296A18.5, RPS10P5, RPL4, RP11-159F24.2, RPS27, HSP90AB6P, PPIAP9, TUBA1B, ERH, TGM1, RP11-538P18.1, RPL5, RPL28, EIF3E, RP11-44N17.1, RP11-307I14.2, PRMT8,
RPS25, RP11-147K6.2, RP11-1O7.1, RPS3AP44, RPL17P51, RPL12P8, RP11-555K12.1, EIF5A, RPLP0, BRCA1, HSPD1, RP3-486I3.4, TCP1, GADD45A, STMN1, CYRIB, RPLP2, RPL18AP16, EPRS1, SNRPD3, RPL31, RP11-483K5.2, PA2G4, PHGDH, RPL35,
RP11-446E9.1, HADHB, SHMT2, HNRNPA2B1, RPL18P13, RPLP1P6, RPL12P38, RPS3, RPL4P3, HNRNPA3, HMGA1, RP11-503N18.5, RPSAP11, RPL10A, EIF3D, RPL14, RPL18A, DAZAP1, EIF4EBP1, RPL11, TARDBP, VARS1, CTD-2375G15.1, HNRNPA1L3, GOT1,
PABPC3, RP11-320N7.1, HDGF, TAF9, CDC20, MYC, RBM3, NPM1P19, GAPDH, CTC-398G3.2, RPL34, H2AZ1, TUBB4B, PHF10, GRK6, RP11-490K7.1, NPM1, TUBAP2, RPL7AP8, AC009413.2, RPS12, YBX1, SERBP1, RPS6P2, RP11-92C4.4,
TUBA1C, RPL35A, RPL22, TPT1P9, NARS1, PPM1G, RPL4P2, AC006445.6, AB019441.29, ATF4, RPS8, RPS27A, EEF1A1P5, TOMM70, RPL7AP56, RP11-829H16.2, TAF10, TUBB, UBE2K, U2AF2, RPL15, RPL17P33, RPS19P1, RPS26P2, FKBP3,
TUBA1A, NOP58, RP11-388B24.4, SARS1, PGK1, RPL27, RPL38, TMEM70, SNRPF, TUBB4A, NME2, NPM1P6, PABPC1, RPS3AP24, RPL12P44, YARS1, RCC2, RPS7P8, RPLP1, HMGB2, LMNB1, RP3-476K8.4, RP11-306K13.1, RPL13P, SNRPD1,
RP11-371A22.1, RP11-397G5.2, RPS4XP2, RPL5P34, MIX23, PRMT5, RPL29P25, UCP2, PSMD14, NUCLEOLIN, RPS2P41, PA2G4P2, EZH2, EEF1A1, RP11-447H19.1, GARS1, RPL29P24, ATP5F1B, HNRNPF, AC108039.1, AC016712.2, YBX3, HNRNPA1, TUBA4B, PGK1P2,
RP11-12M9.3, CCT2, IFRD1, RBM14-RBM4, RPS19P3, RPS15AP25, HSPA9, RPS15, RPL7AP60, RPL13, MARS1, RPS18, RP11-313E4.1, RPL37, KPNB1, AC007790.4, RPL34P27, CCT8, RANP5, RACK1, PFDN1, RP11-343B5.1, KIF23, RP11-389O22.4, KB-1683C8.1,
SLC25A4, AC017078.1, EIF3C, CYP51A1, RPL31P11, RUVBL2, RPS14, PFN1P1, SET, HNRNPD, RPS3AP22, PCK2, EEF1B2P3, ANP32B, GAPDHP41, RPL23, FDPSP5, EEF1G, LSM5, RPL3P1, RPS19, BTF3, UBC, TUBB6, RPL17P20,
EIF4A1, RPL37A, RPS6, RP11-55K22.2, RPL30, HNRNPAB, HMGB1, SLC25A5, FDPS, RPS11, RPS3A, EEF1GP3, RPL29, EIF2S2, RPL4P4, AC008753.3, LTBP1, EEF1A1P12, PFN1, RP11-824M15.3, RPL27A, RPL23AP57, RPL7, RPS23, NBEAL1

Down-regulated or lower (250):
ABCA2 ABCA4 ABCG1 ACAP2 ADAM10 ADAM17 ADAMTS4 AGO1 AHNAK AHNAK2 ALDH3A1 ANKRD28 AQP1 ARHGEF40 ARID5B ASAP1 ASH1L ASS1 ATP1B3 ATP2B4 ATP6V0A1 ATP6V1B2 ATP7A ATXN7L3 BCL2L11
BCL9L BHLHE40 BHLHE41 BIRC6 BMF BMP1 BTG1 C1R C1S CACFD1 CACNA1G CALCOCO1 CAMKK2 CAPG CD44 CD9 CLK1 CLU COL17A1 COL3A1 COL6A1 COL6A2 COL6A3 CPD CPQ
CREB3L1 CTDSP2 CTNNB1 CTSA CTSH CTSL CUX1 CYBA DAG1 DCTN1 DDR1 DENND5A DNM1 DSTN DYNC1H1 ECE1 EEIG2 EFNB1 ENC1 ENO2 EXT1 FAT1 FBLN2 FBN1 FBXL5
FN1 FNDC3A FNDC3B FOSL2 FOXN3 FRS2 FST FSTL1 FTH1 FTH1P16 FTL FURIN FZD1 GPC1 GRINA GRN GSN HBP1 HDAC5 HECTD1 HIPK1 HLA-A HLA-B HLA-H HLA-K
HR HSPA1B HSPG2 IFITM2 INF2 INHBB ISL1 ITGA5 ITGAV ITGB4 ITGB5 ITM2C ITPR3 JUNB JUND KDM2A KDM5A KDM5B KDM6A KDM7A KIAA0232 KLF13 KMT2D KMT2E KRT14
KRT17P2 KRT17P3 KRT19 KRT89P LAMB2 LAMC1 LAMP2 LAPTM4A LMNA LRP1 LRP5 LRRC8A MACF1 MARCHF6 MBNL1 MED13L MEGF8 MGAT4B MINK1 MORF4L1P1 MXD4 MYCBP2 MYH9 NBR1 NCOR2
NEDD4 NFAT5 NFKBIA NPTN NQO1 NR2F2 NR3C1 NRBP1 NUCB1 NUFIP2 OLFM1 OS9 P4HA1 P4HA3 PACS2 PAIP2 PCDHGC3 PDGFA PGRMC1 PHF1 PIGT PLA2G4A PLBD2 PLD2 PLD3
PLEC PLOD1 PSAP PTCH1 PTHLH PTPRZ1 RAB11B RAB5B RAI14 RBM4 RBM5 RIN2 RNF11 RNF149 SCPEP1 SDC2 SDF2 SELENON SEMA3F SERINC1 SERPINE4P SETD7 SFN SGMS1 SLC43A2
SLC4A7 SLC6A8 SMAD4 SMAD7 SMOX SOCS3 SOD2 SPARC SPRY2 SPTAN1 SRSF5 STAT3 STAT5B STIM1 SYNGR1 TFAP2A THBS1 TIMP2 TIPARP TLN1 TMEM132A TMEM59 TNRC6B TNS1 TOB1
TPCN1 TPM2 TPST2 TRIB2 TRIM8 TRIO TRPS1 TRRAP TSC22D1 TSPO TXNIP UBA52P5 UBB UBE2H UBR4 UGT1A4 UGT1A6 USP9X UTRN WBP1L XDH XYLT2 ZEB2 ZFAND5 ZFP36L1

Set: Comparative Triple Differentiated Teneurin-4 GSE109798 1
Study: GSE109798
